Organism: Homo sapiens
Source: Harmonizome dataset LINCS L1000 CMAP Signatures of Differentially Expressed Genes for Small Molecules
Set type: small molecule perturbation
Association: gene-small molecule associations by differential expression of gene following small molecule perturbation
Measurement: gene expression by L1000 assay

Increased expression (25):
1060P11.3 A2M ALB CAV1 CX3CL1 DDIT4 EIF5A EPAS1 FN1 G0S2 GSDME HCAR3 IGF2BP3 JAG1 MT1E MT1F MT1X PECAM1 PTN RNASE1 SERPINA1 SMC1A SPRY1 TFAP2A XIST

Decreased expression (16):
AK1 CA12 CXCL12 DDX3Y DNAJA1 EIF1AY FKBP11 GCH1 KDM5D KIF20A OAT RPS4Y1 RSRP1 TMEM14A UBE2A UGCG

Gene list: BRD-K16472144_-666_MCF7_24.0_h_10.0_um
